# BCL2L13

Organism: Homo sapiens
Source: Harmonizome dataset CM4AI KOLF21J CRISPRi Gene Perturbation Atlas
Set type: gene perturbation
Association: gene-gene perturbation associations by differential expression of gene A following perturbation of gene B
Measurement: gene expression by RNA-seq

BCL2-like 13 (apoptosis facilitator). This gene encodes a mitochondrially-localized protein with conserved B-cell lymphoma 2 homology motifs. Overexpression of the encoded protein results in apoptosis. Alternatively spliced transcript variants have been observed for this gene. [provided by RefSeq, Jul 2012] (NCBI Entrez Gene Database, 23786)

Increased expression (263):
STING1, LRRC36, SIM1, POU3F2, FOXN4, CRYGB, CATSPERD, FAM163A, TDRD6, OR2AG1, MUC13, FOXR1, ESX1, ARHGAP15, ENTHD1, NTN5, FAM3D, TBX20, OR51I2, CPHXL2, ZNF831, LOC124903233, CD226, REELD1, LOC114841035,
GPT, PCDHB11, DNAJC5B, NAPSA, C6orf58, TOMM20L, SOX14, SLC5A8, TNNI1, CD160, GNLY, MAGEA8, FABP1, EXOC3L4, SCGB3A1, RSPO3, RPE65, CORO6, LGALS4, ABCA4, TDO2, LOC102724877, FGF3, OR6B1, CLEC2A,
NEUROD4, VSX1, ATOH8, LBX2, DIRAS2, C19orf67, CA6, AVPR2, PCDH8, CLEC5A, F2, TCP11, MUC22, ASCL1, SPMIP1, MLN, C1QTNF9B, ATG7, ADRB1, GPR37L1, KCND3, C15orf62, KL, RNF183, RHCE,
HTRA4, ACER1, CD8B2, SMIM35, AKR1C8, MPIG6B, HTD2, DERPC, ROPN1L, AVPR1A, SCEL, CNTN6, BEST3, GPR85, ZSWIM2, IRF7, CLDN2, SAXO3, FAM153A, TAS2R3, MS4A6E, PLVAP, SIX6, PSAPL1, C10orf67,
HAPLN2, TAS1R2, ALG10B, MTMR11, C7orf57, RGS21, GJD4, INSRR, MYH13, BHLHA9, LAPTM5, TOPAZ1, CTAGE4, KRT222, SMIM23, LCN1, WFDC6, SLC6A17, FAM177B, CPA3, TRIM55, NIPAL4, RESP18, NOG, PRSS55,
ELANE, HCAR1, ZMYND15, PRF1, ZNF366, LRRC46, APLNR, MR1, TTC9B, PCDHGA3, TCAP, SLC25A31, WWOX, WNT10B, DRC7, TMEM255A, GOLGA8J, MZB1, CFI, LHX2, CTSE, LYZ, NEURL3, DHH, PPP1R14D,
P2RX2, PLA1A, TEX12, CFAP47, TBX1, C7orf33, NLRP14, TBC1D28, FGF10, CHRDL2, ANGPTL5, ISX, CYP8B1, GCSAML, IFNK, XCR1, EPX, BANF2, TGM6, TMPRSS13, GRAPL, ZPLD1, TRPM8, GREM1, PWWP2B,
EPN3, C20orf203, ACTR2, SPC25, GABRD, CDX4, MYO5A, CHRFAM7A, ZSCAN32, PTGES, SNAPIN, FBXO21, FUT4, TBC1D16, NHSL2, SUCO, KATNA1, SPMIP5, CCAR1, TRIM46, TUBB8, ARR3, AKR1C1, QPCTL, CLDN34,
UFSP1, STARD4, DCTN4, ZNF485, MRPS11, ACAP3, ADARB2, ZNF804B, MSANTD1, TBC1D17, CSMD2, CKAP2, CCDC13, ANKRD62, KCNN4, ASAH2, PRSS53, MACF1, CD47, PDE8B, SDF2, ARHGEF10, RIPPLY3, PYGO2, STOX2,
TRIB3, SMIM31, MALSU1, TRAPPC3, RBM25, ZNF331, CCDC93, ACAT2, ZNF664, FAM3A, MGME1, GNPDA2, CD99L2, BHMT, SLC9C2, ACP7, SPNS2, TMEM86B, GABRR1, ANXA5, ITPK1, NDUFS2, DNMT1, ENTREP1, KLHL3,
FAM120C, RAB2B, BTBD2, TMEM260, ZNF408, DDX56, NOP56, PIKFYVE, UBOX5, DENND3, DAB1, KLHL34, LINC02983

Decreased expression (109):
- ZNF99 (zinc finger protein 99)
- NME5 (NME/NM23 family member 5)
- NKPD1 (NTPase KAP family P-loop domain containing 1)
- ZNF598 (zinc finger protein 598, E3 ubiquitin ligase)
- LOX (lysyl oxidase)
- COL20A1 (collagen type XX alpha 1 chain)
- LIPH (lipase H)
- ALOX15 (arachidonate 15-lipoxygenase)
- HSD17B13 (hydroxysteroid 17-beta dehydrogenase 13)
- GBA3 (glucosylceramidase beta 3 (gene/pseudogene))
- MROH6 (maestro heat like repeat family member 6)
- THSD1 (thrombospondin type 1 domain containing 1)
- TEX38 (testis expressed 38)
- SGSH (N-sulfoglucosamine sulfohydrolase)
- RIMBP2 (RIMS binding protein 2)
- EPHA10 (EPH receptor A10)
- ADAMTSL4-AS2 (ADAMTSL4 antisense RNA 2)
- GTSF1 (gametocyte specific factor 1)
- CES4A (carboxylesterase 4A)
- TUBA4B (tubulin alpha 4b)
- SMPD4 (sphingomyelin phosphodiesterase 4)
- KCNA2 (potassium voltage-gated channel subfamily A member 2)
- TRAF3IP3 (TRAF3 interacting protein 3)
- S100B (S100 calcium binding protein B)
- EFCAB12 (EF-hand calcium binding domain 12)
- LGALS14 (galectin 14)
- PIRT (phosphoinositide interacting regulator of transient receptor potential channels)
- MC1R (melanocortin 1 receptor)
- ARHGEF38 (Rho guanine nucleotide exchange factor 38)
- SKIDA1 (SKI/DACH domain containing 1)
- RAP1GDS1 (Rap1 GTPase-GDP dissociation stimulator 1)
- NR2E3 (nuclear receptor subfamily 2 group E member 3)
- MCF2L (MCF.2 cell line derived transforming sequence like)
- CRABP1 (cellular retinoic acid binding protein 1)
- RBM34 (RNA binding motif protein 34)
- TMEM267 (transmembrane protein 267)
- C1QTNF3 (C1q and TNF related 3)
- CLC (Charcot-Leyden crystal galectin)
- SFI1 (SFI1 centrin binding protein)
- ANKRD34B (ankyrin repeat domain 34B)
- MON2 (MON2 regulator of endosome-to-Golgi trafficking)
- CPSF7 (cleavage and polyadenylation specific factor 7)
- MRPL10 (mitochondrial ribosomal protein L10)
- PALM2AKAP2 (PALM2 and AKAP2 fusion)
- ACADM (acyl-CoA dehydrogenase medium chain)
- FZD6 (frizzled class receptor 6)
- CDAN1 (codanin 1)
- PLD3 (phospholipase D family member 3)
- SHISA3 (shisa family member 3)
- ZNF711 (ZFX family zinc finger ZNF711)
- SYNDIG1 (synapse differentiation inducing 1)
- SNX30 (sorting nexin family member 30)
- BRF2 (BRF2 general transcription factor IIIB subunit)
- GPHA2 (glycoprotein hormone subunit alpha 2)
- PABPC1L2B (poly(A) binding protein cytoplasmic 1 like 2B)
- ILKAP (ILK associated serine/threonine phosphatase)
- TBL2 (transducin beta like 2)
- PRKDC (protein kinase, DNA-activated, catalytic subunit)
- MYADM (myeloid associated differentiation marker)
- FRMD4A (FERM domain containing 4A)
- SLC26A6 (solute carrier family 26 member 6)
- TGFB3 (transforming growth factor beta 3)
- FAM78A (family with sequence similarity 78 member A)
- RASSF8 (Ras association domain family member 8)
- ABCC4 (ATP binding cassette subfamily C member 4 (PEL blood group))
- ODAD1 (outer dynein arm docking complex subunit 1)
- CHRNA4 (cholinergic receptor nicotinic alpha 4 subunit)
- CPLANE2 (ciliogenesis and planar polarity effector complex subunit 2)
- POMC (proopiomelanocortin)
- GSTA4 (glutathione S-transferase alpha 4)
- RFPL2 (ret finger protein like 2)
- MSANTD3 (Myb/SANT DNA binding domain containing 3)
- PTEN (phosphatase and tensin homolog)
- ELP4 (elongator acetyltransferase complex subunit 4)
- H3C6 (H3 clustered histone 6)
- KCNQ1 (potassium voltage-gated channel subfamily Q member 1)
- TNNC1 (troponin C1, slow skeletal and cardiac type)
- PDE2A (phosphodiesterase 2A)
- MORF4L2 (mortality factor 4 like 2)
- TCTN1 (tectonic family member 1)
- GPR27 (G protein-coupled receptor 27)
- MRE11 (MRE11 double strand break repair nuclease)
- C19orf47 (chromosome 19 open reading frame 47)
- MYDGF (myeloid derived growth factor)
- DBN1 (drebrin 1)
- ENTREP3 (endosomal transmembrane epsin interactor 3)
- FHOD1 (formin homology 2 domain containing 1)
- CDH9 (cadherin 9)
- PODXL (podocalyxin like)
- H2BC21 (H2B clustered histone 21)
- SGO2 (shugoshin 2)
- SHMT2 (serine hydroxymethyltransferase 2)
- NR1D1 (nuclear receptor subfamily 1 group D member 1)
- PIGG (phosphatidylinositol glycan anchor biosynthesis class G (EMM blood group))
- PEX11A (peroxisomal biogenesis factor 11 alpha)
- EMD (emerin)
- CASP8 (caspase 8)
- COPS3 (COP9 signalosome subunit 3)
- SLC10A1 (solute carrier family 10 member 1)
- WDR45 (WD repeat domain 45)
- SPATA16 (spermatogenesis associated 16)
- TXN2 (thioredoxin 2)
- ECD (ecdysoneless cell cycle regulator)
- BTN3A3 (butyrophilin subfamily 3 member A3)
- CLUH (CLUH binding protein of NUMT mRNA)
- SERPING1 (serpin family G member 1)
- B4GALT3 (beta-1,4-galactosyltransferase 3)
- PIAS2 (protein inhibitor of activated STAT 2)
- PDLIM1 (PDZ and LIM domain 1)
